Organism: Mus musculus
Source: Enrichr library HDSigDB Mouse 2021
Set type: gene signatures collected for Huntington's disease research
Resource: https://www.hdinhd.org/

Genes (318):
Ccdc71l, Fbxl3, Fzd9, Mgrn1, Tmem177, Tonsl, Matn1, Arl6ip4, Dolpp1, Dhrs11, Rbm14, Mapda, Relt, Slc35a3, Prim1, Isl1, Tcf3, Smim24, Mgat4c, Gapdhrt2, Greb1l, Cox18, Fbxl5, Cdk5rap1, Klc4,
Brca1, Armcx6, Macroh2a2, Upk1b, Patj, Pou4f1, Tusc1, Mastl, Sfmbt2, Bbs1, Cdc6, Tmem130, Pabpn1, Dbndd1, Cul7, Pcsk4, Prss50, Pla2g6, Prpf4, Msto1, Npsr1, Zfta, Lysmd4, Phykpl, Sumo2,
Hdhd3, Gp2, Usb1, Tdrd5, Mblac1, Ube2t, Strip1, Dele1, Smc2, Efnb1, Ergic3, Gmds, Lrsam1, Rccd1, Zic2, Tfcp2, Dis3, Pim2, Ccdc32, Cdca2, Wdr13, Ppihl, Tcf24, Cog6, Rtn4ip1,
Pdk1, Mtmr1, Tmem237, Ctps2, Mplkipl1, Isoc1, Rfxap, Eif2ak4, Cul4a, Ptgs1, Coq5, Ftsj1, Rgs19, Xpo5, Nle1, Mtfmt, Mtrr, Calcrl, Pelo, Wdr82, Nanos3, Man2a2, Sec61a2, Mtap, Stil,
Fkbp1b, Zdhhc16, Sox3, Ncaph, Yju2, Slc30a2, Wdr62, Clec2l, Ackr3, Acrbp, Gipc1, Hcrtr2, Neu3, Fau, Cks1b, Sirt4, Lancl2, U2af2, Abhd14b, Golph3l, Tmem230, Srprb, Mis18bp1, Gpr45, Dtx1,
Mta2, Plk4, Tnpo3, Rasa1, Arhgap36, Pgls, Flii, Vax2, Rrm2b, Cenpu, Rskr, Prss36, Col4a3, Alad, Pbk, Caap1, Pla2g5, Ebf3, Obi1, Gucy2f, Iars2, Gon4l, Rrm1, Irx5, Pofut2,
Tmem26, Homez, Trip13, Mlst8, L3mbtl3, Hdac6, Marchf7, Cdkn1c, Slc35h1, Mex3d, Ggact, Cep89, Zdhhc5, Eme2, Ppp6r3, Msc, Tsen2, Slc38a7, Cdc23, Dis3l, Xrcc2, Nfya, Afmid, Lmnb1, Tmpo,
Stam, Iscu, Pla2g4e, N4bp2l2, Lig1, Gls, Fxn, B3galt4, Agbl4, Mknk1, Mrgbp, Inha, Ctnnbl1, Eid2b, Thtpa, Mea1, Dhx16, Lonp1, Nmnat1, Tepsin, Kifbp, Cbx8, Capn6, Dll3, Pgm3,
Hexim2, Ogn, Ctf1, Hnmt, Tacc3, Klhl14, Dct, Tsc22d2, Ndn, Trmt11, Ppp6c, Noa1, Pipox, Nudt12, Slc4a7, Cnpy4, Wdr76, Nans, Hhipl1, Acy3, B3gnt4, Tbc1d23, Tex14, Acot1, Cenpn,
Mrps27, Ncbp3, Bysl, Spdl1, Bzw2, Pcdhb3, H2bc15, Rusf1, Crb1, Kdelr2, Abcb4, Gtpbp8, Stx12, Psmc3ip, Acp2, Tceal1, Ahsa1, Rbm4b, Rgs13, Cdca7l, Lipt2, Uhrf2, Kpna6, Slc25a36, Ncapg,
Gdap1l1, Pde12, Gpr179, Pigx, Dgcr8, Slc25a18, Akt1s1, Tspan33, Agk, Tmem45a, Stx18, Atp10d, Macroh2a1, Kcnk15, Arhgap29, Wdr20, Dclre1c, Pmm2, Aamp, Ccer2, Arhgef37, Ndufa10, Rhcg, Mrps22, Zcchc3,
Dpp3, Vmac, Bmi1, Gli1, Fkbp14, Gpr161, Pgp, Fam76b, Fbxo22, Csgalnact2, Nif3l1, Sirt1, Snrk, Gramd4, Set, Cdc45, Kdelr1, Marcks, Wdr46, Slc26a8, Zkscan5, Tpx2, Mok, Ccdc77, Ccndbp1,
Pcdh19, Hnrnpf, Ntn3, Sod2, Ppp5c, Osbpl9, Cc2d1a, Nol9, Slc25a24, Ddx23, Maip1, Cbr1, Scg5, Epm2a, N4bp2l1, Cep57, Vps72, Vps37b

Gene set: Salmon Module Eigengene Expression Profile Across Striatal Astrocytes Of R6/2 And Q175 Mice PMID31619545
Study: PMID:31619545
